Set: Genes Up-Regulated In Expression In Human Biceps Brachii From Myotonic Dystrophy 1 Patients GSE60487
Species: Mus musculus
Database: Enrichr library HDSigDB Mouse 2021
Study: GSE60487
Set type: gene signatures collected for Huntington's disease research
Resource: https://www.hdinhd.org/

Genes (1025):
A1bg, Aacs, Aak1, Aard, Abca12, Abca13, Abcd4, Abhd17c, Abhd18, Abi2, Acacb, Acan, Acsbg1, Acsf2, Acta2, Actr3b, Adam29, Adam32, Adamts4, Adgrf1, Adgrl3, Adra1a, Adtrp, Afmid, Agbl4,
Agmo, Aicda, Ak7, Ak9, Aldh6a1, Alg5, Alox12b, Alx4, Amer3, Ankmy1, Ankrd22, Ankrd31, Ankrd34c, Ankrd40, Ankrd45, Anks4b, Anxa3, Aopep, Ap1s3, Ap3b2, Ap5b1, Ap5s1, Apba2, Arfgef3, Arhgap20,
Arhgap22, Arhgap8, Arhgef38, Arhgef4, Arl16, Armc9, Arsk, Art4, Asb18, Asb2, Asb3, Asgr1, Ash2l, Asrgl1, Astn2, Atad2, Atf6b, Atg10, Atg13, Atl1, Atl2, Atm, Atp10b, Atp11a, Atp1b2,
Atp2a1, Atp8a2, Atp8b1, Atxn7l2, B3gnt6, Bag3, Bag6, Baiap2l1, Barhl2, Barx2, Baz2b, Bbs1, Bcl2l15, Bend4, Bicra, Bin1, Blm, Bloc1s6, Bmpr1a, Bpifb1, Brf1, Bri3bp, Bricd5, Brinp1, Brs3,
Btla, Btnl9, C1qtnf1, C1qtnf6, Cacna1d, Cacng2, Caln1, Capn13, Card14, Casp8, Casp9, Catsperd, Cbln1, Cbln2, Cc2d1a, Cc2d1b, Ccdc120, Ccdc122, Ccdc125, Ccdc149, Ccdc150, Ccdc158, Ccdc159, Ccdc32, Ccdc83,
Ccdc85b, Ccer1, Ccn1, Ccr4, Ccz1, Cd151, Cd72, Cd96, Cdc20b, Cdc42bpb, Cdh1, Cdh10, Cdh18, Cdh6, Cdhr3, Cdhr4, Cdin1, Cds2, Ceacam19, Cebpd, Cela2a, Celf5, Cenpk, Cenpn, Cep152,
Cep76, Cfap157, Cfap221, Cfap54, Cfap65, Cfap69, Chaf1b, Chek1, Chrna7, Chst15, Chst5, Ciao3, Ckap2l, Cldn4, Clec3a, Clpp, Cnbd2, Cndp1, Cnksr3, Cnnm1, Cnot10, Cntn6, Cntnap1, Cntnap3, Coa8,
Col22a1, Col27a1, Col6a5, Comp, Corin, Coro2a, Cotl1, Cox6b2, Crcp, Creg2, Crisp4, Crtam, Csf2ra, Csf3, Csmd1, Csmd2, Csmd3, Csrp1, Ctcfl, Ctf1, Cx3cl1, Cxcl17, Cyb561a3, Cyb5rl, Cyp17a1,
Cyp1a1, Cyp1a2, Cyp8b1, Cysltr1, Dact3, Daglb, Dand5, Dapk2, Daw1, Dazl, Dbf4, Dbndd1, Dcaf11, Dclk2, Dcst1, Dctn6, Ddhd1, Dennd3, Dennd5b, Dennd6b, Dgkz, Dhrs2, Dlg5, Dlgap1, Dlgap2,
Dmc1, Dna2, Dnah2, Dnajc7, Dnm2, Dnm3, Dnmbp, Dnmt3b, Dock10, Dok6, Dph1, Dpp10, Dpp9, Dppa3, Dppa4, Dpy19l3, Dsel, Dusp18, Dusp7, Dym, Dync2li1, E2f5, Echdc1, Ecsit, Eda,
Edf1, Eef1a2, Eef2kmt, Efhb, Egf, Elapor1, Elavl3, Elf3, Elf5, Elmo1, Elmod1, Elmod3, Elof1, Epha10, Epha5, Erbb2, Erbb3, Ercc1, Ereg, Ergic3, Eri3, Esrp1, Etfb, Ets1, Exo1,
Extl3, F11r, F2rl3, F3, Faap24, Fads1, Fam110c, Fam117b, Fam131a, Fam161a, Fam184b, Fam186a, Fam221a, Fam221b, Fam234b, Fam241a, Fam98c, Fanca, Fancd2, Farp1, Fblim1, Fbp2, Fbxl12, Fbxl18, Fbxl2,
Fbxo16, Fbxo27, Fbxw10, Fbxw5, Fez1, Fga, Fgf20, Fgf23, Fgf5, Fgfr2, Fhl2, Fkbp11, Flnc, Flvcr1, Fmnl1, Fn3k, Foxa1, Foxf1, Frmd5, Frmpd2, Frmpd3, Frrs1l, Fsd1, Fsip2, Fut9,
Fxyd1, G6pc3, Gabra1, Gabrb1, Gabrg1, Gad1, Gad2, Gak, Galns, Galnt18, Gbp11, Gbp2b, Gbp7, Gcm1, Gcnt3, Gemin2, Gemin6, Gfod2, Ggcx, Gins1, Gjc1, Glis3, Glt1d1, Glul, Gm773,
Gna11, Gng4, Gngt2, Golga2, Golga3, Golga7b, Gp2, Gp6, Gpn2, Gpnmb, Gpr12, Gpr157, Gpr17, Gpr173, Gpr83, Greb1, Grhl1, Gria4, Grin2a, Grm5, Grm6, Grm7, Gsdma2, Gsg1, Gsg1l,
Gsx1, Gtf2h3, Gtf2ird1, Gtf2ird2, Hamp2, Harbi1, Hat1, Hcar1, Hdac10, Hdac6, Hdhd5, Hecw1, Hes2, Hfe, Hgs, Hhla1, Hif3a, Hmga2, Hnf1a, Hoatz, Hoga1, Hpse, Hrc, Hrh4, Hrk,
Hsd17b13, Hsd17b2, Hsd17b4, Hsdl1, Hsf1, Hsfy2, Hsh2d, Hspg2, Htr1d, Htr2c, Htr7, Htra4, Ica1, Ifit3, Ift56, Igdcc3, Igf2bp1, Igf2bp3, Igfl3, Ighmbp2, Il10, Il12rb1, Il18r1, Il19, Impa2,
Impg2, Ino80c, Ints6l, Ints7, Ipcef1, Iqcn, Irf9, Irgq, Irx2, Itga3, Itgax, Itprid1, Iyd, Izumo1, Jkamp, Jtb, Kcna1, Kcne1, Kcne4, Kcng4, Kcnh7, Kcnj15, Kcnj16, Kcnj5, Kcnmb1,
Kcnn1, Kcnq1ot1, Kcnq3, Kctd16, Kctd18, Kdm1a, Kif18b, Kif6, Kirrel3, Klc3, Klhl6, Klk10, Klk1b3, Klrk1, Kremen1, Krt8, Krtap3-2, Ksr2, L2hgdh, L3mbtl2, L3mbtl4, Lat, Lax1, Lbx2, Lclat1,
Lctl, Lgsn, Lhfpl5, Lilra5, Lin28b, Lin52, Lipf, Liph, Llgl1, Llgl2, Loxl2, Loxl3, Lpar3, Lpin3, Lrch2, Lrg1, Lrig2, Lrp2, Lrrc41, Lrrd1, Lrriq3, Lrwd1, Ly6g5b, Lypd5, Lyrm4,
Lyrm7, Lztfl1, Macc1, Maff, Mansc1, Maoa, Map3k9, Mapk3, Mapk9, Marchf4, Marchf9, Mast1, Mast3, Matn3, Mboat2, Mbtd1, Mcm5, Mcoln1, Mctp2, Mdfic, Med17, Mefv, Meioc, Mettl21a, Mia,
Miat, Minar2, Mip, Mipol1, Mir202, Mitf, Mknk1, Mkrn3, Mlana, Mlx, Mms22l, Mobp, Mocs1, Morc4, Mov10l1, Mpp4, Mpzl2, Mpzl3, Mr1, Mrm3, Mrnip, Mroh7, Mrtfb, Msantd1, Msh5,
Msi1, Msrb3, Mtbp, Mtmr4, Mto1, Muc16, Muc20, Myh11, Myh2, Myo3b, Myom1, Myt1l, Naa40, Nanog, Nanos2, Napb, Ncapg2, Nccrp1, Ncdn, Ncf1, Ndufa13, Ndufs7, Nebl, Nek2, Nek4,
Nek5, Neurod2, Neurod4, Nfasc, Nfkbid, Niban3, Nkx2-1, Nkx6-1, Nlrc3, Nlrp2, Nmnat1, Nmur1, Noct, Nos1, Notch4, Noto, Npc1l1, Npffr1, Nphp3, Nr1h2, Nr2c2, Nr4a1, Nrg1, Nrg2, Nsg1,
Nsun2, Nsun4, Ntrk3, Nubp2, Nudt22, Nuggc, Nup160, Nvl, Nxnl2, Nxpe2, Ocln, Odad3, Odf2l, Olfm3, Onecut3, Opcml, Ophn1, Opn4, Oprm1, Osbp2, P3h1, P3h2, P3h4, Papln, Pate1,
Pawr, Pcbd2, Pcbp3, Pcdh11x, Pcdh15, Pcdha6, Pcdha7, Pcdha8, Pcdhb3, Pcnx2, Pcsk1, Pcsk2, Pcyt1b, Pde1b, Pde3b, Pde4c, Pde6a, Pde6b, Pdia5, Pdk2, Pdzd7, Perm1, Pex26, Pgam2, Pgam5,
Pgm1, Phactr1, Phka1, Phldb3, Pidd1, Pif1, Pigb, Pigf, Pin1rt1, Pir, Pitpnm1, Pitx1, Piwil1, Pkd1l2, Pkdcc, Pkp2, Pla2g4b, Plac8, Plcxd1, Pld5, Pld6, Pml, Pnma2, Pnpla1, Pnpla2,
Pnpo, Pole, Polh, Polr2j, Popdc2, Pou3f1, Pou3f3, Pou6f2, Pparg, Ppil6, Ppp1r10, Ppp1r14a, Ppp1r14d, Ppp3r2, Pram1, Prdm16, Prdm6, Prkab1, Prkag2, Prkx, Prnd, Prr14, Prr19, Prss27, Prss8,
Prxl2c, Psd4, Psmd13, Ptafr, Ptk7, Ptprq, Ptprs, Pus1, Pus10, Pygm, Qtrt2, Rab11fip4, Rab26, Rab27b, Rab33b, Rab36, Rab3b, Rab3c, Rab3ip, Radil, Rag1, Ralyl, Ranbp17, Rap1gap2, Rasa4,
Rasef, Rasgrp4, Rassf6, Rbfox3, Rbm38, Rbm46, Rbp2, Rcan1, Rcan3, Rcc2, Rdh13, Rdh5, Rex1bd, Rft1, Rftn2, Rgs12, Rgs22, Rhbdl2, Rhd, Rhoh, Ribc2, Rimkla, Ripply3, Rnd1, Rnf222,
Rnf32, Robo2, Rpap2, Rpe, Rpe65, Rps6kb2, Rsph1, Rsph10b, Rundc1, S100a1, S1pr3, Sack1f, Sag, Samd15, Sardh, Sarnp, Sbspon, Sc5d, Scamp4, Scimp, Scn11a, Scn2a, Scube1, Scube3, Sdk2,
Sdr16c5, Sec14l1, Sec14l4, Sec24d, Seh1l, Sele, Selenoo, Sema4c, Senp7, Septin14, Septin3, Serinc5, Serpinb13, Serpine2, Sertad1, Sfi1, Sfmbt1, Sft2d1, Sftpb, Sfxn2, Sfxn5, Sgcz, Sgsh, Sgsm1, Sh3bp5,
Sh3gl3, Sh3rf2, Sh3tc2, Shisal1, Shmt1, Shpk, Sidt1, Sik2, Sinhcaf, Ska1, Skida1, Skp2, Sla2, Slc10a5, Slc11a1, Slc15a1, Slc16a4, Slc16a5, Slc1a2, Slc1a6, Slc22a1, Slc24a4, Slc25a26, Slc25a29, Slc25a51,
Slc26a11, Slc26a2, Slc29a4, Slc2a3, Slc2a6, Slc30a8, Slc35a3, Slc35e3, Slc38a1, Slc38a11, Slc39a2, Slc44a4, Slc4a5, Slc51a, Slc52a2, Slc5a5, Slc5a8, Slc68a1, Slc6a11, Slc6a15, Slc6a4, Slc7a11, Slc7a14, Slc7a9, Slc8a3,
Slc9a1, Slco4a1, Slco4c1, Smyd4, Sncb, Sntg2, Snx22, Snx30, Spaca6, Spaca9, Spam1, Spata33, Spata6l, Spats2, Spc25, Speg, Spn, Sptlc1, Srarp, St18, St6gal2, St6galnac6, Stac2, Stambpl1, Stap2,
Star, Stat3, Stc1, Stpg1, Sult1a1, Sult1c2, Suox, Svop, Syne3, Synj2, Synj2bp, Synpr, Syp, Syt15, Syt6, Sytl1, Taf8, Tango2, Tat, Tbc1d1, Tbc1d12, Tbc1d17, Tbc1d31, Tbc1d32, Tbc1d8b,
Tbr1, Tbx1, Tbx18, Tbx19, Tbxa2r, Tcf21, Tctn2, Tdrd12, Terb1, Terf2, Tesc, Tex9, Tfap4, Tfdp2, Tlcd3b, Tmc2, Tmc4, Tmc6, Tmc7, Tmem116, Tmem130, Tmem138, Tmem150b, Tmem154, Tmem156,
Tmem200c, Tmem205, Tmem212, Tmem45a, Tmem45b, Tmem68, Tmprss4, Tnfaip8l1, Tnfrsf17, Tnfrsf25, Tnfsf13, Tnfsf15, Tnk2, Tnni2, Tnnt3, Tns1, Togaram2, Tomt, Tonsl, Topaz1, Tor3a, Tpm1, Tpsg1, Trappc2b, Trappc9,
Trdmt1, Trib3, Trim50, Trim6, Trim71, Triml2, Trmt9b, Trpm1, Trpm4, Trpm6, Trpm8, Tspan10, Tspan31, Ttc16, Ttc22, Ttc23l, Ttc29, Ttc38, Ttc39c, Ttc6, Ttll6, Ttpa, Tuba8, Tubgcp4, Txk,
Tyw5, Ube2c, Ube2s, Ubxn10, Ubxn2a, Unc80, Upb1, Upk1b, Ushbp1, Usp39, Usp6nl, Utp6, Vangl2, Vax1, Vegfa, Vhl, Vipr2, Vmac, Vwde, Wdpcp, Wdr13, Wdr3, Wdr31, Wdr54, Wdr62,
Wdr72, Wdr83, Wdr93, Wee1, Wnk2, Wnk3, Wnt16, Wnt9a, Wscd2, Wwc1, Xpnpep3, Xrcc2, Xylb, Yap1, Ybx2, Yif1b, Zbtb25, Zfp2, Zgrf1, Zkscan3, Zmynd10, Znhit1, Znrf3, Zscan2, Zscan5b
